Gene list: A549 ABEXINOSTAT 10UM 24H
Species: Homo sapiens
Database: Enrichr library Sciplex Drug Perturbation Signatures 2025
Set type: genes differentially expressed after treatment with a drug or compound
Resource: https://jaspar.elixir.no/

Up-regulated or higher (497):
KNTC1, ARF4, MFSD11, SIRT2, AGTPBP1, KCNH7, ACSS2, KRT19, TENM1, GCLC, OSBPL8, SLC35D4, ADIPOR2, GOLM2, TCF7L2, NPC1, ARHGAP9, PCNX4, UBE2B, MBNL1, AKAP13, UACA, SUPT5H, RPL28, GLS2,
AMN1, ETV7, ZNF367, ATP6V0D1, ARHGAP26, NAV2, TGM2, GNS, INSIG1, JPT1, RNFT2, CCDC148, ATP6V0A1, TFPI2, ARL6IP1, DLGAP4, PHF14, RALGAPA2, SRPK2, ARL15, PPP6R3, OTUD7A, TMBIM6, ACTG1, ACSL3,
PICALM, ZSWIM6, COL26A1, SLC38A10, OGDH, SPATA17, NXN, RAB3B, NR1H4, USP25, GTF2A2, CNNM2, DDIT3, H1-10, AAK1, UBB, LMBR1, CYP4F2, GNG7, STAU1, SKAP2, SMYD3, H4C8, SERINC3, WDR17,
CRY1, GRB2, HERC1, PCLO, EIF2AK1, HIBADH, H3-3B, DZANK1, AP2A1, BCAP31, TRAM2, MLEC, PPFIA1, KLHL28, EVI5, CPEB4, NCEH1, MBOAT7, WSB1, SLC2A3, AP3S1, KIF1B, TEX14, PLOD2, TNIK,
ATAD1, RPS5, RERE, DNER, WASHC4, SERPINE1, PRKCB, WDR47, PDCD6IP, TFRC, PIP5K1A, ZER1, DCAF10, CLTC, SYT1, CNKSR3, ZKSCAN1, SLC12A6, XPO6, LDHB, VCL, GOLGA4, MED29, SORBS1, USP32,
CGREF1, TNFRSF10B, UBAP2, CCNYL1, UBN1, LRBA, TMEM41B, CLU, RNF114, AVPI1, KIDINS220, NME7, GTF2B, CCN1, R3HCC1, SND1, RAB1A, HADHA, SGPP1, IDI1, EPB41L5, CDK12, ENTREP2, FOXK2, SMG1,
STAT1, FBXL20, TBCE, PLD3, USP49, RIMKLB, PCMT1, FRYL, MAP2K3, SPIDR, ROCK2, PPP1R10, DDX50, NHERF1, EEA1, APBB2, SECISBP2L, FLNA, MAP3K13, PALLD, AFF4, PIKFYVE, ERP44, CD81, FDFT1,
ZNF180, LIMA1, CLPTM1, SSBP2, TNKS2, ALDOC, PRDX1, EXT1, RBBP6, ZFP90, MARK3, COTL1, PLCL1, PPM1E, PABPC1, CDK19, NCAM1, GDE1, EEF2, CCDC88A, DAAM1, TOR1AIP2, EHD1, SERPINB1, STC1,
RPS2, TSC22D2, LAMP2, SLC25A21, MLLT3, MARCHF6, ATG4B, MPP2, CD46, PITPNA, WSCD1, UBR3, TMTC2, NREP, PSME4, ZFAND6, RHOA, CCN2, SLC4A8, HIF1A, VDAC2, SDCCAG8, USP8, NOSIP, GSK3B,
KATNBL1, RNF24, DLGAP3, MORF4L1, CD59, LOC112694756, APLP2, MAP3K14, DPYD, FRMD5, SPTAN1, CRIM1, ANXA1, NMT2, ANKRD27, DAGLB, KLHL13, WIPF2, RTN3, VPS53, SUPT6H, CEACAM20, SQSTM1, TANC2, EIF5B,
PPP1R13B, SQLE, DOCK4, EML6, GRN, PTPN1, FTL, ABTB2, ATP6V1A, SSH2, CADM1, SKIC3, ENAH, PARP16, MACROD2, EXTL3, DNM3, FBN2, CLEC16A, FBXL2, PNPLA8, RARS1, ATP6V1D, PIK3C2A, PPP1R21,
NFKBIZ, FIRRM, WDR70, PIAS1, SBNO1, DNAJA1, ACACA, SFTPA2, GALNT11, TASP1, KAT6A, CKB, PKM, P4HB, NOCT, AK1, ACSBG1, LDLR, MAP3K3, MAP3K2, LYST, ATP2B4, LMTK3, CRK, SYTL2,
SEPTIN10, CFAP44, TUT7, H2AC6, MPV17, MFGE8, YWHAG, METAP2, ZHX3, PLEKHB2, VMP1, USP15, LRPPRC, EXOC6B, FOXO1, AHNAK2, CACUL1, YWHAB, AREG, RSU1, ATP1B2, MFSD8, RND3, SOAT1, PCYOX1,
TPM3, MTMR14, MAP2K1, CALU, USP53, FLNB, IDH1, PIBF1, SCD, CSNK2A2, KMT2C, LPIN1, HABP4, AFF1, WDPCP, HMGCS1, EIF2S1, SYT12, CTNNA1, TNFRSF10D, RNF216, ARL8B, RABGAP1, RNASE7, TLN2,
SNX29, DKK1, TAOK3, STAT3, SREBF1, PRAG1, INPP4A, BOLA1, POLR2L, SYAP1, ACSL4, MYH14, TMEFF2, ITPR2, H2BC5, H2AZ2, PTEN, LUZP1, MT2A, DHRS2, FASN, CALR, BMERB1, BAZ2A, SEL1L,
SLC38A1, EDA, PEAK1, KIF3B, TCTN3, CAVIN1, IGF2R, COG5, DNM2, YIPF5, MAGT1, TPR, CPM, KDM5B, AKR1B1, RARB, HSP90AA1, ARID4A, RB1CC1, SAMHD1, GOLGB1, C1GALT1, MYO9A, TOMM70, FAM234A,
TUBA1A, HIP1, DNAJC1, PEG10, IFT172, ATF7IP2, RTF1, SPAG9, EZR, HELZ, CLTA, NPTN, RPL8, CERS6, PLSCR4, GPRC5A, STK33, TMTC3, KCNAB1, FAM13B, COX6A1, BSG, CAPN7, TRAPPC6B, SAMD4B,
LAMP1, SERPINB9, NARS2, PTGES2, SLC9A1, SRP54, MYO9B, RAB11FIP1, AUTS2, ACLY, DNAH3, GCAT, TRAPPC9, RPS6, SSBP3, UBE2H, TYW1B, SERTAD2, PANK3, RNGTT, CYTH3, CORO1B, PPM1G, LPCAT3, DNAH12,
MUSK, XPR1, SUFU, RPL18, RAPGEF2, ULK4, NR6A1, TIMP2, DCBLD2, RIOK3, GATAD2B, HYCC2, ACYP2, AFTPH, REPS1, TMPRSS9, ARIH1, SCGB1D1, UBE4A, TPI1, TOM1L2, MICU1, ROBO1, HERC4, CCSER2,
HSD17B11, CALN1, USP9X, CHKA, RPL3L, MYLIP, PCBP3, GMCL1, EGFL7, PTCD3, TCN2, SELENOI, HMGCR, TMEM135, MMAB, HOMER2, TXNIP, NEDD4L, TXNRD1, ARHGAP12, HLTF, FBXO33

Down-regulated or lower (500):
ITGB1, COL4A5, CP, RARRES1, LMO7, WWTR1, CUEDC1, PCDHB16, CLIP4, CDKAL1, CUX1, ZNF618, BICD1, PLCH1, SH2D4A, IPO7, PRKCE, DIAPH2, AGAP1, SMAD3, MTA3, ARHGAP24, FCGBP, LAMB1, MAPK6,
NCOR2, PHACTR2, CDR2, MTCL2, BRIP1, WNK1, PTPRG, KANK1, DGKD, PTK2, RBPMS, FNDC3B, RILPL1, BAIAP2L1, TPM4, KDELR1, TMPRSS4, ARHGEF28, PLEKHA6, PLA2G4A, GOLM1, XPO1, CNTLN, MFHAS1, ANKRD44,
TRIO, TP53, NF1, SVIL, TM4SF1, BAZ1A, NFIB, ICE2, TTC28, ZNRF3, P3H4, DIS3L, AOPEP, TNPO1, FBXO17, PON2, DHRS3, GLI2, RBMS1, EHBP1, CTSD, FN1, PCBD2, DLG5, ABCC3,
ZFX, SRSF4, ASPH, PDIA6, IGF1R, NR3C1, YWHAE, PDE8A, PHLPP1, ASPM, TET3, LRRFIP2, ZNF652, JUP, RPS11, ATP2A2, LRRFIP1, ARID1A, AKR1C2, NQO1, KRT18, HIPK3, ATXN7L1, MLLT10, MUC5B,
NCOA2, NAA25, UBXN4, SLC22A23, DIP2B, RAB10, KIF13A, PRRC2B, DNMT3A, NLN, FILIP1, PAQR5, PUM2, PBRM1, METTL16, PLEC, FAM107B, MAP4K4, NEDD4, CNTNAP3, MAML2, SETBP1, MAP3K20, AGO2, ZMYND8,
LSM14A, EPS8, JMJD1C, CAMK2D, OPHN1, REEP3, RICTOR, CD151, MCU, STAT5B, GTF2I, PDS5A, PUS7, COL5A2, UTRN, TACC2, SH3PXD2A, ANTXR1, PCDH9, ZNF292, EDN1, PTGR1, ARID2, ATAD2, ADGRG6,
NUCKS1, MTDH, CPNE8, DSTN, S100A10, LPGAT1, ITGA3, TCF12, SETD5, RBM39, LIMD1, ANKRD17, ZBTB20, DENND5B, AKR1B10, GRAMD1A, TRIM56, KIF21A, SOCS6, MTUS1, YAP1, RAI14, CYP4F3, POLK, RHPN2,
LGR4, ARRB1, RBFOX3, ABCC4, DUSP16, SHANK2, LPP, ERC2, STRN3, SYNE2, EVA1C, MAP4, KANSL1, NCOR1, DOCK10, TAF15, FARS2, RRM1, THSD7A, HNRNPU, ZBTB38, ZFR, RC3H2, GPX2, NRP1,
IMMP2L, CCAR1, PDE7B, ALDH1A1, MEGF9, LRP1B, PRR11, SPATS2, KYNU, ARID1B, ABL1, PLD5, GRAMD1B, SRRM2, ASXL1, SRRM1, MGLL, DSCAM, HECW1, NCAPG2, LASP1, DOCK5, CPEB2, NUMB, ZNF638,
MYO5C, MCM4, EFNA5, KRT7, GNAQ, GLIS3, EIF4G2, THSD4, PERP, LRP5, ABCC1, SIPA1L3, FANCI, ASH1L, HUWE1, LPAR1, UGDH, STAG2, TCERG1, TRAF3, ANXA2, RPRD2, GULP1, CDC27, LRP10,
NAP1L1, IGF2BP3, SPATS2L, CPLX2, CBFB, PHGDH, PRKDC, TTC17, CLASP1, TUBB4B, NTN4, EYA4, ELMO1, ITGB4, RHOBTB1, ERBIN, PLEKHA7, SCAF11, TMSB10, HACD2, SLC35F3, LRP8, CLDN2, ANP32B, CTBP2,
RRBP1, BMPR1B, SPTBN1, ETV6, SMC4, AKR1C3, GBE1, TACC1, EEF1D, SLC3A2, TUBB, CSDE1, NFIA, GAPDH, MCM10, BIRC6, BTBD7, PLS3, TNFSF15, PHF21A, TNFRSF1A, LIMCH1, CA12, SLC7A11, NUP107,
NEO1, NPAS2, UTP20, CALD1, RNF217, SLC7A5, BICC1, KRT81, POLA1, CACNA2D1, PTPRM, NOTCH3, GCNT3, MTHFD1L, EPHX1, EGLN1, MLPH, PDE3A, MISP, CCND1, MPG, LMNA, RNF43, NSD1, IPO9,
NRCAM, GFPT1, MAML3, ARHGAP32, WWOX, MUC5AC, ZZZ3, KIF18B, NCOA3, GCLM, SESTD1, IGSF11, CD44, PTPRJ, MLXIP, PDGFD, CACNA1D, MYO10, NCOA6, FTH1, RNF145, SLC12A2, MKI67, KRT8, RPH3AL,
ATP9A, PATJ, ITGB5, ECPAS, POC1B, COP1, ANXA4, PDE4B, LYRM4, MGST1, KIAA1549, ATE1, IBTK, RPTOR, MAP7, CSGALNACT1, TOP2B, SH3D19, SENP6, CCND3, R3HDM1, TBC1D5, VIM, ALDH3A1, GPD2,
BAZ2B, MDM2, CENPF, AKR1C1, PPP1R9A, KIFC3, LRMDA, SLC25A13, ZFHX3, CUL4A, TNS3, NSD2, RPS19, GNB1, AGR2, ENO1, CLASP2, KDM3B, ANK3, CNNM1, RIN2, CDC42BPA, UCK2, TOP2A, DOCK1,
AGO3, ST6GAL2, DNM1, PAPPA, GCNT2, NFAT5, CHD9, MYOF, CKAP4, UBE2R2, PDLIM5, NDUFAF6, HNF1A, CNTNAP3B, DAPK1, HIPK2, TBL1X, TLK2, RPL23A, MYADM, LAMA5, FRMD3, MPZL1, TMCC1, MED13L,
TSPAN14, ABCC2, STK32B, NRG1, TMEM117, VPS35L, EPB41L1, ST8SIA4, IGFBP4, TFPI, TBC1D8, SMIM44, ERMP1, TGIF1, DST, TRAPPC12, USP3, LARGE1, MAP1B, IGF2BP1, ZMYM2, MSI2, PRKCA, HNRNPUL1, SEPTIN9,
SUMF1, UBE2E1, TLK1, ARHGAP11B, RREB1, AGFG1, MCM8, LARP1, KPNB1, GALNT15, BAZ1B, SUCLG2, FANCA, USP34, AP2B1, CYP24A1, GPC6, MCPH1, GPCPD1, FBXL17, PDE4D, C5, TP63, TBC1D4, DIAPH3,
FBXO11, TMOD3, RASSF3, QKI, CENPP, BRCA1, EXOC4, HSPG2, TUBA1B, ZNF609, CLIP1, DNAJC11, TGFBI, PFN1, BBX, TBL1XR1, CNTN1, SLC22A3, SLTM, PDE10A, RBM47, PCED1B, LRRK1, ATRX, PARD3
